Organism: Homo sapiens
Source: Harmonizome dataset CMAP Signatures of Differentially Expressed Genes for Small Molecules
Set type: small molecule perturbation
Association: gene-small molecule associations by differential expression of gene following small molecule perturbation
Measurement: gene expression by microarray

Increased expression (99):
AK1, AMPD1, AMPD3, APC, APOBEC3G, ARHGAP24, BGN, C2, CA5B, CACNB1, CBL, CCDC85B, CCL19, CCN2, CDA, CDC5L, CHML, CHST2, CLTC, CMAHP, CNTNAP2, CRYAA, CSTF2T, DRC3, DRD2,
DUSP6, EIF3F, ERG, ETV5, EXPH5, FAM120C, FCGR2B, FOSB, FRMD1, FRMD8, GLDC, GPRIN2, GPX2, GUCA1A, HMG20B, HOXA10, HOXA11, HYAL1, IBTK, IGFBP3, IRF4, KCNMB4, KL, KRT16, LAT2,
LMTK1, LPA, MAFF, MET, MIR9-1HG, MORN1, MTHFR, NCR2, NME5, NPY2R, NR6A1, NXPH3, PDLIM5, PIK3CD, PIP5K1A, PLAU, PNPLA3, PSD3, PTAFR, PTCH1, PTPN11, PTPRM, PTPRN2, RASAL2, RELN,
RIMS3, RUBCNL, SAFB, SCNN1A, SFTPC, SH2D2A, SLC6A3, SNAPC2, SNTA1, SNTG1, SPRY4, STAB2, STK24, SUGP1, SULT4A1, SYT5, TBX10, TENM4, TIMP3, TK2, TLR2, TRIP6, UNC5B, ZNF646

Decreased expression (100):
TRIM58, FGL1, NTN3, CES3, BANK1, ZBTB7B, DOK5, STMN4, NPPA, BTNL2, LIM2, BEST2, TMEM8B, CD8A, ICOS, OR2B6, CT55, BMP15, IRS4, NAALAD2, PIN1P1, PHEX, CCDC71, LSM14B, ETNPPL,
POU5F1B, S100A9, GPR183, TULP2, HTR1F, IL11RA, SLC5A2, KCNA5, LOC284244, NOX3, IDI2-AS1, EPHB6, CRISP2, H2BC3, SAMSN1, CCRL2, F9, GNG3, CA5BP1, KLK12, KCNA2, AQP7, CUBN, ATG10, C5AR1,
SLC12A6, DNAAF11, PSG4, MYOZ3, ZNF197, GRM4, NXF2, NXPE3, SLC28A1, TMPRSS4, POPDC3, NEUROD2, COL9A1, AFDN-DT, ACTL8, AIRE, CRYM, FMOD, CHRNA10, PROX1, TBXT, CAPN5, PAX1, TSPAN2, B3GNT4,
RIC3, FZD9, KRT24, TM4SF5, FOXJ1, CRYGD, ARHGEF28, FLJ21369, ZSWIM1, F2RL3, RASSF8, CD244, SYNDIG1, NRDE2, SEMG2, KLK11, HOXB9, RPS2P45, EXTL1, C11orf16, ACSL4, SLC9A3, CD82, CCDC181, MMP17

Gene list: PF-01378883-00-6363
